Gene list: Esrrb Ser 25A Residue GSE131246 1
Species: Mus musculus
Database: Enrichr library RNAseq Automatic GEO Signatures Mouse
Study: GSE131246
Set type: genes differentially expressed between conditions of a GEO RNA-seq study

Up-regulated or higher (250):
A930035D04Rik, Ablim2, Acsl1, Acsl6, Adam11, Adam22, Adcy1, Adss1, AI661453, Akt3, Aldh2, Amd-ps3, Anxa6, Aox1, Apela, Aplp2, Arhgap39, Arhgef10, Arl4d, Art1, Atat1, Atp1a3, Atp2b2, Atp2b4, Atp6-ps,
B230217C12Rik, Bard1, BC021891, BC034090, Bcam, Bcar3, Bcl11b, Bmpr1b, C1qtnf4, Calm2, Camk2n1, Ccdc138, Commd1, Copg2, Coro1b, Cpe, Cpt1a, Crabp1, D430019H16Rik, Dact3, Dcaf8, Ddit4, Dhh, Dlgap3, Dpysl2,
Dsp, Dst, E2f1, Eif1ad10, Eif1ad13, Eif1ad3, Eif1ad6, Eif1ad7, Elavl3, Elf3, Eogt, Epm2a, Exoc6b, Fam131c, Fblim1, Fcho1, Fgf11, Fignl2, Fkbp4, Fn1, Fos, Foxo6, Fxyd6, Galnt3, Galnt7,
Gapdh, Gdf1, Gfra1, Gm10163, Gm12751, Gm13590, Gm16505, GM20425, Gm20517, Gm20604, GM28048, Gm28661, Gm4294, Gm5587, Gm6311, Gm8186, Gm9625, Gm9843, Grik5, Grin2c, Gse1, Ngb, Gulp1, H2-Q7, H2aj,
Hcn2, Hmga1, Igfbp2, Igsf21, Irf2bpl, Irf8, Islr2, Isoc2a, Ist1, Itpk1, Itpr1, Jund, Kcnh3, Kcnn1, Kif21b, Kif26a, Kifap3, Kit, Klc1, Krt222, Ldhb, Lefty2, Lemd1, Lpgat1, Lrp1,
Ltbp1, Mafb, Mall, Map2k6, Mapk8ip2, Mapt, Marcksl1, Mbd2, Megf6, Meltf, Met, Mex3a, Mff, Mical3, Mlycd, Mpzl1, Myo5c, Nags, Nbeal1, Ncam1, Neurl1b, Nfat5, Nhsl2, Ninl, Nnt,
Nol4l, Ntn1, Olfm2, Oxct1, P2ry6, Padi2, Padi4, Pald1, Pde4c, Pde9a, Pdxk, Pgpep1, Pik3c2b, Pim1, Plcb3, Plcd1, Plcl2, Plekha6, Plekhd1, Pom121l2, Pou3f1, Ppp1r14d, Ppp2r2c, Prdx2, Ptgr3,
Ptms, Tns1, Pycr2, Rab11fip5, Rab6b, Rara, Rcsd1, Rassf4, Rnf144a, Robo1, Rpl11, Rpl15-ps3, Rpl28-ps1, Rpl31-ps8, Rpl36a-ps2, Rpl37rt, Rps16-ps2, Rps23-ps1, Rps3a1, Rundc3a, Samd1, Sdhb, Sema6b, Sema6c, Sfrp1,
Sh3bp4, Slc15a2, Slc25a34, Slc25a51, Slc26a10, Slc38a4, Slc52a3, Slc6a1, Sorbs1, Sox11, Spint1, Stx6, Suco, Susd3, Tes, Tex13b, Tex9, Tfap2c, Tfcp2l1, Tgm2, Tie1, Tmem117, Tmem198, Tmem72, Tnfaip2,
Tpt1-ps3, Trf, Trim2, Tshz1, Tspo, Ttc21b, Ttll6, Upk3bl, Vax2, Vwf, Wbp1, Wfdc2, Wipi1, Wwp2, Xpr1, Ybx2, Zbtb12, Zbtb7c, Zfp521, Zfp827, Zfp839, Zfyve28, Zscan4c, Zscan4f, Zswim6

Down-regulated or lower (250):
1700013H16Rik, Abcc5, Abhd5, Abtb3, Ache, Actb, Adam19, Adgra2, Aire, Amn, Amot, Amotl2, Ankrd1, Ankrd33b, Anxa3, App, Aqp8, Arhgap8, Arih2, Atox1, Atp6v0a1, B4galt1, B4galt6, Bace2, BC017643,
Bend5, Bet1l, Bmp6, Bmper, Ca12, Ca2, Ca4, Cacnb3, Ccn1, Ccnd2, Cd247, Cd63, Cd84, Cdc42se1, Cdh6, Cemip, Ciao1, Cited2, Clcn5, Clic5, Clu, Cndp2, Coa3, Cobl, Col18a1,
Col27a1, Col4a1, Col4a2, Cphx1, Creld2, Cryab, Csad, Cst3, Ctsa, Ctsd, Ctsl, Cubn, Dab2, Ddah1, Ddx3y, Dkk1, Dnmt3b, Dnmt3l, Dock5, Dok2, Dram1, Dstn, Dusp8, Dysf, Egflam,
Emp2, Enc1, Epop, Etl4, Ezh1, F2r, F3, Fabp3, Fam151a, Fbp2, Fgfr2, Fkbp6, Flnb, Flrt3, Fmr1nb, Folr1, Foxa2, Foxq1, Gab1, Gas6, Gask1b, Gata4, Ggta1, Gja1, Glipr1,
Glipr2, Glud1, Glul, Gm20716, Gpn3, Gpx3, Gsn, Hkdc1, Hnf1b, Hopx, Hs3st1, Htra1, I0C0044D17Rik, Icosl, Igf1, Igf2, Inpp5d, Jup, Kcmf1, Kdr, Kirrel1, Klb, Klf2, Klf6, Klf9,
Kmt2c, Krt18, Lama1, Lamb1, Lamc1, Lats2, Lef1, Lgmn, Lhfpl2, Lin28a, Lmf2, Lrp2, Lrpap1, Lyn, Mcts2, Mep1b, Myadm, Myo7a, Naip6, Nherf4, Niban2, Nme1, Myc, Nomo1, Nostrin,
Nrg1, Nt5e, Nxf7, Obox4-ps28, Oplah, Otx2, P3h2, P4ha1, P4ha2, P4hb, Pdgfra, Pdlim1, Peg10, Pepf, Phldb2, Plaur, Plet1, Plscr1, Plxnb2, Pnma5, Podxl, Pon2, Ppan, Prnp, Prss35,
Pth1r, Ptpn13, Ptpn14, Pttg1, Rbm47, Rex2, Rgs10, Rhpn1, Rlim, Rnf213, Rpl39l, Runx1, Sdc4, Sec16a, Serp1, Serpine2, Serping1, Serpinh1, Sfmbt2, Shf, Slc13a5, Slc25a12, Slc35d2, Slc38a2, Slc44a3,
Slco2a1, Smc1b, Snx3, Sord, Sox17, Sox7, Sparc, Spry2, Srgn, Srp14, Ssr2, Stard8, Stra6, Stx3, Stx7, Susd2, Tax1bp3, Tcf23, Tcte2, TCTE3, Tfpi, Tgoln1, Thbs1, Timp3, Tinagl1,
Tm9sf5, Tmem144, Tmem64, Tns4, Tollip, Tor2a, Tpbgl, Trib1, Tspan2, Ttn, Tuba3a, Tyro3, Uty, Wnk3, Xaf1, Xlr3a, Xlr3c, Yy2, Zfp280b, Zfp42, Zfp532, Zfp951, Zfp978, Zfp981, Zpr1
